Gene set: BC-06-IL96_0.1uM
Species: Homo sapiens
Database: Harmonizome dataset NIBR DRUG-seq U2OS MoA Box Gene Expression Profiles
Description: Dose=0.1uM (Novartis)
Set type: drug perturbation
Association: gene-drug perturbation associations by differential expression of gene following drug perturbation
Measurement: gene expression by RNA-seq

Increased expression (2):
TMEM258, FAU
